Dlx5 Deficiency mouse GSE22381 sample 382
Mus musculus, Enrichr library Gene Perturbations from GEO

Study: GSE22381
Set type: genes differentially expressed after knockdown, knockout, mutation or overexpression of the named gene
Resource: http://www.ncbi.nlm.nih.gov/geo/

Up-regulated or higher (325):
1110046J04Rik, 1700096K18Rik, 2210411A11Rik, 2610307P16Rik, 3110080O07Rik, 4922502N22Rik, 4930474N09Rik, 4930515G01Rik, 4930515I15, 4930556M19Rik, 4930558J18Rik, 4933411D12Rik, 4933417D19Rik, 5033417F24Rik, 5330423I11Rik, 9030625G05Rik, 9430021M05Rik, 9430053O09Rik, 9930017N22Rik, A930035D04Rik, AA415437, Aadat, Abcb6, Abcg1, Actn3,
Adam11, Adamts15, Adamts7, Adcy1, Ager, Agtr1a, AI131651, AI426330, AI467606, AI504432, AIM1, Akr1b10, Akr1b8, Aldh1a2, Aldh1a3, Amph, Ankrd9, Ap3b2, Apba2, Arfgef3, Arhgdig, Arrb1, Asic1, AW050198, B230214O09Rik,
B230303O12Rik, B430316J06Rik, BC026600, BC048679, Bend3, Bhlhe22, Bmp6, Bnipl, Brip1, C030034E14Rik, C1qtnf4, C79818, C80060, C80893, Ca9, Cacna1c, Cacna1h, Cacnb3, Cacng4, Calml4, Camkv, Cbln1, Ccdc162, Cchcr1, Cd79b,
Cd83, Cdx1, Ces1d, Cfap69, Chst8, Ckb, Clasrp, Cldn22, Cldn23, Clrn1, Clstn2, Cnmd, Col26a1, Col9a2, Cotl1, Cpa5, Cpeb4, Cpm, Crlf1, Crlf2, Crocc, Crygs, Crym, Csf2ra, D030055H07Rik,
D7Bwg0826e, D9Ertd292e, Dapk2, Dchs1, Ddx4, Dema1, Dennd1a, Dennd4b, Depdc7, Dleu7, Dlx5, Dnah7a, Dubr, Dusp26, Dusp9, E130114P18Rik, Ecel1, Emx2, Enc1, Eppin, Eps8l1, Espn, Exoc3l4, Eya2, F3,
F630007L15Rik, Fam107a, Fam219b, Fes, Fgf18, Flot2, Frem1, Galnt12, Gdnf, Gdpd3, Gjb2, Gm11346, Gm11772, Gm17399, Gm17501, GM19575, GM20120, Gm20274, Gm4354, Gm4787, Gm5126, Gm6297, Gm9484, Gpld1, Gstt1,
Gulo, Gypc, H2ac23, Hdgfl3, Hgfac, Hnmt, Hook1, Hs3st6, Hsd11b2, Hsd3b6, Hspa2, Ier3, Insm1, Iqank1, Irx3, Isl1, Itgal, Jakmip3, Kcnj16, Kcnq3, Kcnt1, Sco1, Klf4, Krt36, Ldhb,
Lhx1, Lhx1os, Liat1, LOC100505088, LOC548102, LOC553096, Lrsam1, Ltbp1, Lypd3, Lypd6b, Mapk13, Med9os, Megf6, Mettl15, Miat, Miso1, Mlxipl, Mmachc, Mycl, Myh7, Nck2, Nckap5, Neurod1, Ngrn, Nherf4,
Nicol1, Nlrx1, Nr2f1, Ntmt2, Oc90, Otx1, Otx2, Ovol1, Oxct1, Padi2, Pantr1, Pcdh1, Pcdh17, Pdlim4, Phlda3, Pik3r5, Plekha4, Plppr3, Pltp, Porcn, Pou3f3, Pou4f1, Ppp1r14a, Ppp1r17, Ppp1r27,
Pgf, Rab42, Rasal1, Rasef, Rasl10a, Rccd1, Rec8, Rerg, Ripply3, Rlbp1, Rnf125, Rnf182, Rpap2, Rufy1, S100a13, Samd14, Scg5, Scn5a, Sec14l4, Sema3d, Sema3g, Septin5, Serping1, Sertad4, Sfrp2,
Sh2d5, Shd, Shisa2, Skil, Slc12a5, Slc18b1, Slc27a2, Slc29a4, Slc2a10, Slc2a2, Slc2a4rg-ps, Slc30a2, Slc6a7, Smarcd3, Smim48, Snhg17, Snord89, Sorcs2, Sowaha, Spire2, St8sia3, St8sia6, Stac2, Synpo, Syt16,
Tacstd2, Tek, Tekt2, Thumpd3, Tifa, Timp1, Tmc5, Tmem139, Tmem151b, Tmem176a, Tmem176b, Tmem230, Tmem35a, Tmem40, Tmem53, Tmem74b, Tmem87a, Tmem98, Tnfsf13os, Tnni3, Trappc10, Trib3, Trim66, Trp53i11, Trp53i13,
Tslp, Tspoap1, Tspyl3, Ttc39c, Tti2, Tubb3, Tubb4a, Tuft1, Uggt2, Ush1c, Vav3, Vps37d, Vwa1, Vxn, Was, Wdtc1, Xlr4c, Zcchc12, Zfp385c, Zfp423, Zfp473, Zfp605, Zfta, Zgrf1, Zmynd12

Down-regulated or lower (275):
2310035P21Rik, 2610002J23Rik, 2700046A07Rik, 2810002D19Rik, 4930512H18Rik, 4933404O12Rik, 5033406O09Rik, 5730419F03Rik, 5730453C05Rik, 6230400D17Rik, 8030447M02Rik, 9330161L09Rik, 9530036M11Rik, A730059M13Rik, Loricrin, Abca9, Abhd1, Acyp2, Adgra2, Adora2b, Adss1, Afg2b, AI413582, AI415730, Alg13,
Alox8, Amd1, Ankrd50, Ankrd61, Anxa3, Anxa5, Apcdd1, Aplnr, Asah1, Atg10, Atp10a, Atp6ap2, AW493563, B230213L16Rik, Bambi, BC064078, Bcat2, Bmp4, Bmyc, Bpgm, C1qtnf12, C230037E05RIK, C79242, C80425, Ca2,
Ccn2, Ccne2, Ccnj, Cda, Cdh11, Ceacam1, Cfap300, Chac2, Chdh, Chl1, Chlsn, Chmp2b, Cldn10, Cldn8, Clec1b, Clhc1, Cmtm5, Cnn2, Cnr1, Cntnap4, Cog6, Col11a1, Coxfa4l3, Cpa6, Cpne8,
Cyb5r1, D17Ertd191e, Dcaf10, Ddias, Defa-rs2, Defa31, Dipk2a, Dkk1, Dkk2, Dlx1, Dlx2, Dmkn, Drgx, Dsc2, E230012J19Rik, Eea1, Eif2s3x, Elavl2, Emilin2, Enpp1, Erg, Fabp7, Fads2b, Filip1l, Fkbp9,
Flrt3, Fosl2, Frg1, Fst, G6pd2, Gabrb3, Galk2, Gan, Gap43, Gas2l3, Gbx2, Gcnt1, Gja4, Gjb5, Gm11627, Gm15886, Gm2710, Gm3556, Gnptab, Gpx2, Gsc, Gtf2h5, Gucy2e, Hacd1, Hacd2,
Hao1, Hapln1, Hmgb1l, Hsd17b1, Htra1, Idi2, Ifi27l2a, Ifitm3, Il1bos, Il3ra, Irf6, Irgc, Irs2, Irs4, Isoc1, Itgbl1, Itpa, Itprid2, Kctd12, Kdelr3, Kif11, Klhl42, Klhl8, Kpna4, Krt23,
Lbr, Ldhc, Lgr5, Lin28a, Lmo4, Lnx1, LOC100040601, LOC100504348, Lum, Macc1, Mamdc2, Man1a, Maob, Max, Mgll, Mid1ip1, Moxd1, Msx1, Muc15, Myd88, Myl1, Myot, Myzap, Negr1, Neurog3,
Nipal4, Nosip, Npy, Nr3c2, Nr6a1, Nrp2, Nxf7, Nxpe4, Olig1, P2rx5, Pax8, Pcolce2, Pdzph1, Pf4, Pla2g4b, Plac8, Plagl1, Pmaip1, Pof1b, Polr3g, Ppip5k1, Ppip5k2, Prdm1, Prps2, Prr5l,
Pth1r, Pthlh, Ptn, Pus7, Rab29, Rab33b, Rasa3, Rbbp9, Rgs2, Rhoj, Rpa3, Rsl1, Sgk1, Slc2a3, Slc30a4, Slc35d3, Nat2, Slc7a3, Slitrk6, Smpx, Snca, Snhg3, Snx7, Sox2, Sox2ot,
Sp8, Spink2, Srgap1, St3gal5, Stbd1, Stx18, STXBP3A, Svip, Sytl2, Taf1b, Taf5, Tagln, Tent5a, Tex29, Them7, Tigd2, Tirap, Tlr2, Tmem141, Tmem181c-ps, Tmem185b, Tmem267, Tmem278, Tnip2, Lcp1,
Tppp, Tprg1, Trim13, Tspan12, Twist1, Txndc16, Ubxn8, Usf3, Vegfc, Vmp1, Vps35, Xpnpep3, Zfp418, Zfp449, Zfp472, Zfp617, Zfp652, Zfp69, Zfp868, Zfp930, Zfp958, Zfp960, Zic1, Zswim1, Zswim7
